CPC014 MCF7 24H-hy-50767-10.0
Homo sapiens, Enrichr library LINCS L1000 Chem Pert

Set type: genes differentially expressed after treatment with a drug or compound
Resource: https://clue.io/

Up-regulated or higher (44):
- ADA (adenosine deaminase)
- ADGRE5 (adhesion G protein-coupled receptor E5)
- ADH5 (alcohol dehydrogenase 5 (class III), chi polypeptide)
- ANK1 (ankyrin 1)
- AOX1 (aldehyde oxidase 1)
- ASAP3 (ArfGAP with SH3 domain, ankyrin repeat and PH domain 3)
- ASMT (acetylserotonin O-methyltransferase)
- ATN1 (atrophin 1)
- ATP6V0E1 (ATPase H+ transporting V0 subunit e1)
- ATP9A (ATPase phospholipid transporting 9A)
- AURKA (aurora kinase A)
- BHMT2 (betaine--homocysteine S-methyltransferase 2)
- CASP10 (caspase 10)
- CIB2 (calcium and integrin binding family member 2)
- CNOT6 (CCR4-NOT transcription complex subunit 6)
- COMMD8 (COMM domain containing 8)
- CREBBP (CREB binding lysine acetyltransferase)
- CRIPT (CXXC repeat containing interactor of PDZ3 domain)
- CTRB2 (chymotrypsinogen B2)
- DOCK2 (dedicator of cytokinesis 2)
- DSN1 (DSN1 component of MIS12 kinetochore complex)
- DUSP22 (dual specificity phosphatase 22)
- DYRK1B (dual specificity tyrosine phosphorylation regulated kinase 1B)
- EAF2 (ELL associated factor 2)
- FOXM1 (forkhead box M1)
- GGCX (gamma-glutamyl carboxylase)
- HIC2 (HIC ZBTB transcriptional repressor 2)
- ICOS (inducible T cell costimulator)
- INF2 (inverted formin 2)
- ING1 (inhibitor of growth family member 1)
- JPT2 (Jupiter microtubule associated homolog 2)
- LSM14A (LSM14A mRNA processing body assembly factor)
- MARS1 (methionyl-tRNA synthetase 1)
- PRPF18 (pre-mRNA processing factor 18)
- RAD50 (RAD50 double strand break repair protein)
- RANBP9 (RAN binding protein 9)
- RSU1 (Ras suppressor protein 1)
- RTN3 (reticulon 3)
- TAF1A (TATA-box binding protein associated factor, RNA polymerase I subunit A)
- TAF1D (TATA-box binding protein associated factor, RNA polymerase I subunit D)
- ZWILCH (zwilch kinetochore protein)
- ZWINT (ZW10 interacting kinetochore protein)
- ZXDB (zinc finger X-linked duplicated B)
- ZXDC (ZXD family zinc finger C)

Down-regulated or lower (166):
ABHD2, ABHD6, ACOT13, ACTA1, ACTB, ACTR5, ADAM5, ADCY1, ADGRA2, ADGRE3, ADH5, ADSS2, ALOX12, ALOX12B, AMBRA1, AMD1, AMH, ANKHD1, ANKLE2, ANKRD27, ANXA3, ANXA5, AP1M2, AP3S2, AP4S1,
APAF1, APC2, APOA1, APPBP2, ARHGAP26, ARHGDIB, ARHGEF40, ARIH2, ARL1, ARL2, ARMC8, ARSB, ASB1, ASNS, ATP5MJ, ATP6AP2, ATP6V1D, AXL, BAD, BAHCC1, BCAR3, BCL6, BMP15, BTN3A1, C2CD2,
CACNA1I, CD47, CD6, CD84, CD86, CDC16, CDC42EP3, CDH18, CDHR1, CDKL5, CEBPE, CENPA, CES3, CHKA, CHRNA4, CIC, CLDN9, CNOT4, CNTLN, COA1, COL4A6, COL5A1, COX5B, COX7C, CPA2,
CPNE6, DAXX, DBN1, DCAKD, DEGS1, DFFB, DHRS2, DLX4, DOK4, DPYD, DR1, DSCR4, DUSP3, EED, EGFR, EIF4EBP1, ELF5, ELMO1, EPB41L1, ERI2, ERLIN1, EVX1, FBRS, FBXW7, FERMT2,
FGF18, FOLH1, FRAT1, FRAT2, FUBP1, FUT2, GABRR2, GAS7, GFI1B, GK, GMIP, GMPR2, GNAS, GNB3, GNG11, GNPDA1, GPATCH3, GPR25, GPX7, GRK3, GTF2A1, GTF2E2, GUCA2B, GUCY1A2, H2AC6,
H2AC8, H2BC5, H2BC9, HAL, HAMP, HEMK1, HHEX, HNRNPC, HROB, IGL, IL1B, IL1R1, JMJD6, KIF14, KIFBP, LAGE3, LSR, MYL9, NGRN, NUSAP1, OXCT1, PAFAH1B3, PRUNE1, PSME2, PTGS1,
PTK2B, PTPRC, PVRIG, RAB11FIP2, RAB27A, RPN1, SACK1E, SATB1, SNCA, STAT5B, TFDP1, TGFBR2, TIMM17B, TNFRSF21, TRAM2, ZC2HC1C
